Organism: Homo sapiens
Source: Enrichr library LINCS L1000 Chem Pert
Set type: genes differentially expressed after treatment with a drug or compound
Resource: https://clue.io/

Up-regulated or higher (85):
ERBB3, CENPC, DDX19A, KRAS, RREB1, ATP2A3, NBR1, NPAS2, RTN3, DHX32, REEP4, BIN3, ITGA8, MELK, DDX4, HIGD2A, RFC5, MPC2, DACT1, SFN, L1CAM, WSB2, NREP, CCHCR1, DCTD,
WNT7A, KAT8, ITIH4, CEP104, MTMR7, FMR1, POU5F1P4, NCR3, CLEC16A, GTF2H3, FBN2, CYFIP1, KCNJ12, DSG2, TRAPPC3, BBS7, DDR2, BEX4, TCFL5, NPEPL1, CRK, AMOT, TP53BP1, HFE, EMILIN1,
RPL39L, KRT31, LMO4, DCTN5, ISYNA1, ANXA2P1, ASCC3, CRISP3, KLF3-AS1, ATP5PF, LSM14A, RPA1, HSPH1, CCNA2, DCAF11, PTK2B, CAPN10, TMED10, L1TD1, EML3, SNTB2, GPER1, ITGB2, IGHM, GUCA1B,
DDIT4, PKLR, TAF7L, GNAI2, CLCN7, ITGA6, HUS1, MEIS3P1, BSPRY, HIGD1B

Down-regulated or lower (78):
RRP8, SPDL1, CA4, ADRA1A, ATF4, CDC40, FAM153A, NALF1, IL16, CPNE6, PRR16, CADM4, ASAP3, PSMG1, RBM6, FAM149B1, ACVR1, RAI14, FKBP4, CACNB1, UTP25, POLD4, NIPSNAP2, BRD3OS, GRID2,
ATG3, AP3S2, LAMA3, SMNDC1, AKR1B1, HNRNPAB, HLA-DMA, ARFGAP1, BNIP3L, LGR4, DNAJC4, CDC14B, BFAR, CROCC, CLN3, ESRRA, HDAC6, TESK1, CYP3A43, FER, AMDHD2, SNCA, APMAP, ARMC1, CCDC144A,
LINC01565, ATP2B1, CCN2, ASRGL1, SLC5A6, GRN, GLP2R, ATP2B3, FOXG1, PLS1, NPHS1, CHD3, ALG12, CHMP6, EIF2B3, PIN1, DSP, GTF3C2, ETF1, NPHS2, HFE, ADH5, TRIM13, FOSL1, ADCY9,
SH3BP5, NOSIP, RBM15B

Gene set: CPC014 SKB 24H-p0030-10.0
